Gene set: Rp1 KO mouse GSE128 sample 1774
Species: Mus musculus
Database: Enrichr library Gene Perturbations from GEO
Study: GSE128
Set type: genes differentially expressed after knockdown, knockout, mutation or overexpression of the named gene
Resource: http://www.ncbi.nlm.nih.gov/geo/

Up-regulated or higher (357):
Ybx3, Arl2bp, H3f3b, Rnf26, Guk1, Adcy2, Chtf8, App, Map4k3, Dnajc8, Rpl13, Eng, Itm2c, Actr3, Stxbp1, Arf1, Nsg2, Rpl34, Dctn1, Cdk2ap2, Slc32a1, Syt1, Tnrc6a, Atp6v1g1, Btf3l4,
Rpl21, Rev3l, Zfand5, Gm6570, Tmed7, Ran, 1810009A15Rik, Adrm1, Nup188, Map2, Axin1, Ppib, Brox, Nup88, Ap2a2, Bmi1, Acot7, Rap1gap, Ube4b, Tmod3, Tmx1, Cops3, Arhgap35, Rpl28, Zfp871,
Laptm4a, Laptm4b, Ddhd1, Mlf2, Pitpnm1, Prnp, Max, Gstp1, Ahcyl1, Dlgap4, Ctsf, Wdr6, Smad2, Sdhc, Snap25, Atp1b3, Fth1, Kpna2, Fmc1, Tradd, Rps15a, Opn1sw, Bsg, Cfl1, Dync1h1,
Zfp706, Dstn, Elob, Eef1a1, Pkm, Cdipt, Ifitm10, Micos10, Acyp1, Atox1, Ptprs, Pde6d, Ankrd28, Tle5, Rnf141, Dynll1, GM19558, Uqcrc2, Tmsb4x, Tuba1a, Rps26, Vamp2, Rpl36, Flcn, Prdx1,
Arglu1, Atp6v0c, Tpi1, Map1lc3b, Crx, Rnf10, Rac1, Ssu72, Rpl7a, Tsc22d1, Xpr1, Ppp2r2b, Pcp4, Ptp4a3, Rufy3, Srsf5, Arpc4, Ndufa11, Ndn, Dynll2, Romo1, Gm10845, Jund, Slc25a25, Aifm1,
Gtf2i, Chd4, Rps5, Rraga, Eml5, Cask, Pcbp4, Col4a1, Zscan26, Eid1, Rps28, Uqcrq, Copa, Gtf2a1, Cherp, Rsl24d1, Rtn4, Cplx1, Dnm1, Prph2, Selenot, Pabpn1, Nomo1, 4833420G17Rik, Mapt,
Pomp, H2ac6, Rnf167, Rps16-ps2, Ythdc1, Gps1, Septin7, Mbtps1, Cltc, Pde6g, Hspa4l, Oaz1-ps, Txn1, Nek7, Ssr3, Senp3, Arf4, Adrb1, Unc119, Suclg1, Tuba1c, Rap1gds1, Top1, Dnal4, Hprt1,
Gapdh, Sirpa, Crebbp, Nckap1, Psma3, Basp1, Hsbp1, Htra1, Spg21, Cadm1, Rcvrn, Rps11, Nup54, Ppp4c, Bzw2, H1f0, Snrpd2, Llgl2, Rs1, Ndufs5, Rps3, Cdc42, Actb, Son, Atp6v0d1,
Hcn1, Epc1, Prkar1a, Uchl1, Slc25a36, Actg1, Srsf6, Gnb3, Sptan1, H1f2, Cdkn1c, Yipf4, Hnrnpl, Tmem229b, Spats2, Sqstm1, Hacd3, Lamtor4, Rps24, Ap2m1, Cog6, Dscaml1, Agrn, Gm15772, Epb41,
Aldoa, Jarid2, Gnat1, Cops6, Ndrg1, Drg1, Ier3, Pabpc1, Ndufb8, Cox6a1, Ywhah, Rabac1, Mir686, 4833439L19Rik, Aldh1a1, Trim28, Anapc4, Esd, Maged2, Atp5mj, Pfn2, Usp22, Rps2, Ptp4a1, BC094435, Ubl5,
Atf4, Erh, Vti1b, Gas5, Rsrp1, Ubb, Jtb, Ndufs2, Sdhd, Anxa6, Limk1, Rnf181, Grcc10, Tmem106c, Psmb6, Commd5, Jkamp, Csnk1e, Btbd1, Ctbp2, Lsm14b, Abhd16a, Nrbp1, Ubc, Uqcc1,
Ptov1, Naga, Scamp3, Selenbp2, Cd24a, Strap, Vbp1, Rplp0, Vtn, Doc2b, Stam, Rnasek, Maged1, Hif1a, Fyttd1, Pcsk1n, Selenof, Sec61a1, Gdi1, Tnpo2, Uba2, Calm3, Serpina3n, Dap, Hbb-b2,
Usp34, Clcn3, Tmem70, Marcks, H3c2, Ppp2r1a, Pgam1, Rho, Arpc2, Rps18-ps6, Wdr5, Sppl3, Hbb-b1, Pdhb, Anp32e, H2af-ps2, Ddx17, Glrb, Jagn1, Atp1a1, Nop10, Col4a2, Vsnl1, Phc2, Ciao1,
H2az2, Rpl8, Prkab1, Arhgap39, Tulp1, Gnb2, Atp13a2, Abca4, C1qtnf12, Atp5f1a, Eif2s3x, Rab5a, Rps27rt, Arfgef1, Pcbp2, Myl12b, Eif1, Rps23, Arl6, Meg3, Kdm3b, Eno1b, Zfp358, Tubb2a, Csnk1a1,
Ncam1, Sec16a, Eif3g, Guca1a, Pnrc2, Psap

Down-regulated or lower (243):
Arl6ip1, Hgs, Kctd10, Dpf2, Galr3, Xist, Uqcrh, Tubb3, Ssrp1, Gm2897, Pml, G6pc1, Dld, Prkaca, Psmc6, Drd4, Ppt2, Hpcal1, Sfr1, Cnot3, Zfp954, Ctbp1, Fabp5, Gm11847, Aco2,
Dock9, Lpcat1, Nupr1, Agap1, Higd2a, Dpp6, Gpx4, Bex4, Or13j1, Sat1, Myrf, Qdpr, Apoe, Mlycd, Ckb, Dazap1, BC017643, Kcnd3, Cplx2, Atp5c1-ps, Ywhag, Gm10154, Tubb4a, Neurod4, Phxr4,
Mfge8, Tmed9, Gys1, Inhbc, Psmd1, Hmgb3, Sprr2g, Ctrb1, Ptms, Rsph1, Ftl1-ps2, Txn2, Npy, Clcn4, Fkbp3, Tubb6, Mllt11, Ppia, Rps7, Vopp1, Ndufv1, Htra2, Fkbp8, Clptm1, Ap1s1,
Pisd, Prpf6, Copb2, Cebpz, Mef2d, Gpr12, Ccndbp1, Krt86, Rpl41, Rbfox2, Gpr27, Traf2, Sprr2j-ps, H2-T18, Camk2b, Cox7c, Polr2f, Acly, Hdac5, Itpk1, Col1a2, Cnih2, Cryba1, Rbm42, Pla2g1b,
Ptma, Zkscan3, Plekhb2, Crybb2, Snu13, Polr2k, Btg2, Vdac3, Eif3c, Stmn1, Psma4, Krt85, Inpp4a, Pycr3, Abcg1, U2af2, Fscn1, Gm10221, Ywhaz, Mtpn, Hspa8, Cox6c, Surf4, Atad2b, Cox7a2,
Strn4, Dctn3, Ttc3, Herc1, Cryl1, Atp5mk, Smarca4, Calm1, Hmgn2-ps1, Fabp7, Pja1, Yju2, Slc30a3, Crygc, Gm10709, Ifna5, Hnrnpm, Gnb1, Scd2, Sag, Med22, Cbx3, Snhg6, Rpl37, Nnat,
Hdgf, Myo7a, Rae1, Wbp1, Nkiras1, Ldha, Mtfr1l, H3f3a, Mypop, Mcrip1, Rps27a, Safb, Ank, Mxd4, Gm7367, Ppp1cc, Hmox1, Slc25a4, Bcat1, Crygb, Ggnbp1, Igf2bp2, Cnpy2, Ndufs6, Isca1,
Polr2a, Cdk4, Tspan9, Ap1b1, Fez1, Edem2, 2510002D24Rik, Atp5pf, Napa, Frmd8, 6430706D22Rik, Gm4983, Uqcrb, Immt, Slc7a5, Dnajc7, Acadm, Atp6v0b, Pcp2, Rps6, Ctsl, Glrx3, Spns1, Sec61a2, Hnrnph1,
Thy1, Tuba1b, 2610042L04Rik, Tpgs2, Cbx4, Erdr1x, Srebf1, Cryge, Plk3, Ccnl2, Sft2d1, Dctn5, Gnai2, Skp1, Fhod3, Ewsr1, Ngef, Gm7426, Glo1, Slc25a3, Pdc, Ociad1, Ube2m, Snrpb, Serinc1,
Chgb, Oc90, Crygs, Cct4, Rpl37a, Nucleolin, Cdk16, Kif5b, Ap1m1, Cops9, Gaa, Cryaa, Rlbp1, Ganab, Slc44a1, Csde1, Stard7, Arfgap2
